Gene list: myelodysplastic syndrome DOID-0050908 human GSE19429 sample 749
Species: Homo sapiens
Database: Enrichr library Disease Perturbations from GEO
Study: GSE19429
Set type: genes differentially expressed in disease samples or models against controls
Resource: http://www.ncbi.nlm.nih.gov/geo/

Up-regulated or higher (300):
ACTR3 ADGRE5 AHR AIF1 AKR1C3 ALDH2 ANKRD28 ANXA1 ANXA2 APEX1 APLP2 ARHGEF6 ARL6IP5 ARPC1B ARPC2 ASAH1 ATP1B1 ATP6AP2 ATP8B4 AZU1 B2M BEX1 BEX3 BMI1 BTF3
C1orf54 C1QTNF4 C6orf62 CAP1 CAT CCNL1 CD52 CD63 CD99 CFD CIAO2A CLEC2B COL24A1 COMMD3 COPS2 CORO1A CPA3 CPXM1 CREG1 CSF2RB CTSA CXCL8 CYFIP1 CYTL1 DBI
DCAF6 DDX3Y DHRS9 DLK1 DNAJC1 DSTN DUSP2 EBPL ECHS1 EEF2 EGR1 EIF3H EIF4A1 EIF5 EMB ENO1 EPCAM ERLIN1 EVI2A F11R FABP5 FAM117A FAM30A FAU FCER1A
FDFT1 FLT3 FOLR1 FOS GAPT GAS5 GCA GGA1 GLA GLIPR1 GLYR1 GNA15 GNPDA1 GOLGA8H GOLPH3 GPAT3 GPX1 GRN GSTM3 GTF3A H1-0 H2AC19 H2AC6 H2BC12 H2BC21
H2BC8 HADHB HBB HBD HBG2 HCLS1 HDAC1 HEBP1 HEXB HLA-A HLA-B HLA-C HLA-DPA1 HLA-DRB1 HLA-DRB5 HMGN3 HOPX HOXA9 HSD17B11 ICAM3 IER2 IFI6 IFITM1 IFITM2 IFITM3
IGFBP7 IMPA1 IRF2BP2 ITGAE ITGB2 ITM2A ITM2C KIT KLF6 KRT18 LAMP1 LAMP2 LAP3 LAPTM4B LATS2 LGALS1 LITAF LMO2 LOC100507507 LOC114224 LST1 LTA4H LYL1 LYRM1 LYZ
M6PR MALAT1 MAMDC2 MAN1A1 MAPKAPK3 MCL1 MFSD1 MGST1 MMADHC MNDA MRFAP1 MRPL18 MRPL3 MRPS21 MT-ND2 MT-ND4 MT1E MT1F MT1G MT1H MT1HL1 MT1X MT2A MYADM NAMPT
NAP1L1 NBPF15 NCF2 NCF4 NCOA4 NCOA7 NDUFB5 NDUFS5 NEAT1 NFE2 NFKBIA NFKBIZ NIBAN1 NME1-NME2 NMI NOTCH2NLA NPC2 NPTN OAT OAZ1 OSBPL9 P2RY8 PABPC1 PABPC3 PDGFC
PDLIM1 PFDN5 PIM1 PLAC8 PLAGL1 PMAIP1 PNP PPA1 PPBP PPT1 PRAM1 PRDX6 PROK2 PROM1 PRSS1 PRSS2 PRSS3P2 PSMB5 PTDSS1 PTENP1 PTGES3 PTH2R PTTG1IP PYCARD PYGL
RAB13 RAB1A RAB27B RAB5IF RAC2 RFLNB RGS18 RHEX RNASET2 RPF2 RPL11 RPL30 RPL34 RPL36 RPL36A RPS13 RPS18 RPS19 RPS20 RPS21 RPS24 RPS27L RPS4Y1 RSRP1 RTN4
S100A4 SEC11A SERPINB1 SLC30A1 SLIRP SNHG1 SNHG12 SNHG32 SNHG6 SNHG8 SNX3 SOD1 SORL1 SPARC SPCS1 SPINK2 SPINT2 SPON1 SQOR SYTL1 TALDO1 TARP TBC1D8 TCEAL4 TENT5A
TLR2 TM2D3 TM7SF3 TMEM230 TNFSF13B TOB1 TOMM20 TOMM6 TRBV27 TRGC2 TRIAP1 TRIB1 TSPOAP1 TUBA1A TYROBP UBE2E3 VAMP8 VMP1 WASH2P WASH3P WASH7P ZBTB8A ZCCHC8 ZFAS1 ZNF185

Down-regulated or lower (300):
AKAP12, ALDH1A1, ANP32B, AREG, ARHGDIB, ARL6IP1, ARRDC3, ATP1B3, ATP5F1A, BACH2, BLNK, BTBD3, BTG1, BUB1B, BUB3, CA1, CALM2, CBX3, CCT2, CCT4, CD164, CD24, CD53, CD79B, CD81,
CD9, CDC42SE2, CDCA7L, CENPU, CHST15, CKS1B, CLC, CMPK2, CMTM7, CMTM8, COXFA4, CRELD2, CRHBP, CTSL, CXCL12, CXCR4, CYFIP2, DCK, DDIT4, DDX39A, DDX47, DDX5, DEFA3, DEFA4, DEK,
DEPP1, DHX15, DLGAP5, DNTT, DPYSL2, DYNLT2B, E2F8, EBF1, EDEM1, EEF1A1, EEF1A1P9, EEF1B2, EEF1G, EIF2A, EIF3CL, EIF3F, EIF3L, EIF4H, ELK3, EZH2, FAM13B, FAM241A, FBL, FEN1, FKBP11,
FOXO1, FTH1, FTH1P5, FTL, GAPDH, GDI2, GLRX, H2AZ1, H2AZ2, H4C3, HBA1, HIF1A, HINT1, HLA-DRA, HMGB1, HMGB2, HMGN2, HMMR, HMOX1, HNRNPA1, HNRNPA1P10, HNRNPA2B1, HNRNPA3, HNRNPH1, HPS4,
HSPA5, ID2, IER3, IGLL1, IGLL3P, INAFM2, IRF8, ISG20, JOSD1, KIF11, KIF15, KLF10, KLHDC2, KPNA2, LAPTM5, LBR, LDHA, LDHB, LDLRAD4, LEF1, LGMN, LINC01013, LOC100507328, LOC100507625, LOC100508591,
LOC100510649, LOC728825, LTB, LTF, MAD2L1, MAFF, MAGED1, MAPRE1, MCM7, MCUB, MDM4, MEF2C, MELK, MIF, MIR1244-3, MIR23AHG, MME, MPO, MPP1, MS4A3, MT-CO3, MYB, MYCBP2, MYL12A, MYLK,
MYO5C, NACA, NACA4P, NAE1, NAP1L3, NDUFB8, NDUFS6, NR3C1, NR4A2, NR4A3, NREP, NRIP1, NSA2, NUCKS1, NUSAP1, ODC1, P2RY14, PAG1, PAIP2, PARK7, PAX5, PCDH9, PCLAF, PCNA, PDE4B,
PDIA6, PHB2, PIK3AP1, POU2AF1, PPIA, PPIB, PPIL3, PPP1CC, PRC1, PRDX1, PRG2, PSMA4, PSMA6, PSME1, PTMA, PTMAP5, PTTG1, RACGAP1, RAD51AP1, RAG1, RBMX, RCC2, RCSD1, RGS1, RGS2,
RNASE2, RPL14, RPL15, RPL17, RPL21, RPL22, RPL24, RPL26, RPL28, RPL29, RPL41, RPL5, RPL6, RPL7A, RPL8, RPL9, RPLP0, RPLP0P6, RPS12, RPS14, RPS14P3, RPS15, RPS16, RPS17, RPS2,
RPS23, RPS25, RPS26, RPS3A, RPS4X, RPS8, RRM1, RRM2, RTRAF, RUBCNL, SCHIP1, SEC31B, SELENOF, SELENOP, SEPTIN9, SLC25A5, SLC25A6, SLC38A2, SMAD1, SMC4, SMIM3, SNRPA, SNRPB, SOCS2, SPTA1,
SRP14, SRSF2, SRSF3, SRSF6, SSBP2, SSR2, STAG2, STIL, STMN1, SYNE3, SYPL1, TBCA, TCERG1, TCF4, TGFBI, TIPARP, TMA7, TMEM123, TMEM243, TMEM263, TMSB10, TMSB4X, TOP2A, TOP2B, TP53INP1,
TRMT5, TSC22D3, TSPAN13, TUBA1B, TUBA1C, TUBB, TUBB4B, TYMS, UBB, UBE2C, UBE2D2, UHRF1, USP1, VCAM1, VPREB1, VPREB3, VRK1, WASHC4, WDR45B, XIST, YBX1, YBX3, YWHAQ, ZNF367, ZWINT
